Gene list: Rh36 Xenograft Rita Gant61 GSE161235 3
Species: Homo sapiens
Database: Enrichr library RNAseq Automatic GEO Signatures Human
Study: GSE161235
Set type: genes differentially expressed between conditions of a GEO RNA-seq study

Up-regulated or higher (250):
SALL2, ATRX, CCSAP, ERBIN, RSF1, RFC1, ATAD2B, MYLK, TMED10, FAM20B, FNDC3A, PPIG, ACVR2B, SRBD1, LRRC30, CDK19, MATR3, G3BP2, SUZ12, HOMER1, ZC3H13, TOMM20, PSME4, FGD6, PPTC7,
ZNF507, EGLN1, GM2A, MAPK4, BMPR2, RAB3GAP1, BCOR, CCNY, LPP, ZNF644, SEMA3A, LIFR, BIRC6, CLIC4, GNA13, PLEKHA8, FAM117B, RAB10, BCLAF1, RP1-37E16.12, PRPF40A, SCAMP1, DHX8, DYNLL2, STRN,
KIDINS220, SETBP1, SLC39A10, CREB1, NCOA2, RIF1, MMS22L, PRKAR2B, ARL5A, SERPINB9, PCDHB3, FAM168B, SEPTIN10, SLC30A6, EID1, SYNCRIP, PUM2, EPHA3, XIRP2, MYH10, HNF4G, PDE3B, PELI1, CCDC112, TP53BP2,
PPP4R3B, ARSB, CPD, ANP32E, QKI, TMED7, KAT6A, STAG2, SLC25A24, SP3, CHD6, DENND6A, EPRS1, PDIK1L, BPTF, ATP11C, ZKSCAN8, PPP1R15B, LRRC8B, PANK3, RPAP3, SDE2, DIXDC1, AKT3, RBBP9,
PAQR8, KCTD3, PPP2R5E, ZBTB24, RP11-598P20.3, PBRM1, DENND5B, TBC1D5, LIN52, CHMP3, ZNF518B, RNASEH1, XPR1, ARL4C, BPNT2, PUS7L, ARL5B, SMARCE1, TMEM184C, PRR11, WIPF1, RAB30, FZD3, NUDT11, TNPO1,
GPATCH2, DUSP16, SEC14L1, BRCA2, PDPN, MAP1B, AFF4, RP11-329A14.1, NBN, ALMS1, ARHGAP28, ANKRD18EP, SERTAD2, BARD1, SCYL2, DSG2, USP34, TCAF1, EPC2, PANX1, ATMIN, N4BP2, UBR3, SLAIN2, UBXN2A,
ERO1A, AGO4, SLK, RAB11FIP1, UGGT1, MYO1B, STAU2, MAN1A2, GTF2A1, KIAA0232, ENAH, DCBLD2, ROR1, CDC42SE2, CTD-2116N17.1, CAB39, FNIP2, IFT70B, SELENOI, PEG3, DNALI1, ZDBF2, SESTD1, RMND5A, KLHL23,
MBTPS2, CDK12, PPAT, CCDC88A, PCYOX1, SUPT16H, DPYSL5, POU2F1, KBTBD7, HK2, RAP2A, ERLIN2, POGLUT3, SENP1, DIP2B, SOX11, TMEM123, TAOK1, ATXN7L3B, TMEM65, ANKRD17, SACS, MTR, CHML, FAM107B,
MED13, YIPF4, IFT70A, TRPS1, PIGM, ACTR2, RB1CC1, SPATA31H1, KLF11, NOP9, PPP1CB, TRIM33, SPAST, HS2ST1, RP5-850E9.3, MED1, ITGAV, CUL5, SEMA3D, KIAA1143, ZNF521, SOCS5, SH3KBP1, SYT11, NF1,
SMARCA5, NCKAP1, ODAD4, ROCK2, LRP12, CEP170, ACLY, BAZ1A, SEL1L, GSK3B, MIB1, TBX15, ZIM2, GJC1, ASXL2, PTPN11, RNF144A, FOXN2, NUCKS1, SPATA13, CRPPA, LRPPRC, ANKRD50, SMARCA1, PABPC5

Down-regulated or lower (250):
ABTB1, ACAA1, ACAD11, ACHE, ADAMTS10, ADAMTS13, ADM5, AGER, AHSA2P, AKAP8L, AMT, ANAPC2, ANKRD13B, ANKRD20A9P, ANKS3, ANO9, AP000347.2, AP000347.4, APBB3, ARFRP1, ATAD3B, C2CD4C, C3orf62, CALML6, CATSPERH,
CCNL2, CCS, CDK11A, CEL, CENATAC, CENPT, CEP170B, CFP, CHKB, CHRD, CHRNA10, COL16A1, COMMD3, COPS7A, CORO6, CPT1B, CRELD1, CROCC, CRTC2, CSAG3, CYP27A1, CYP27B1, CYP2D7, CYP4V2, CZIB,
DENND4B, DENND6B, DGAT1, DGKZ, DNAJC4, DNASE1L2, DND1, DPH7, DPP7, DQX1, ELMO3, EME2, EML3, ENGASE, ENTR1, EPHA1, FAM193B, FAM219B, FAM90A11, FAM90A24, FAM90A2P, FBXL6, FBXO44, FBXW5, FDXR,
FGF23, FHIP2B, FSTL3, GAS6, GATD1, GDI1, GDPD3, GDPD5, GGA1, GGT7, GLYCTK, GPR108, GPSM1, GTPBP6, HAPLN3, HDAC10, HGFAC, HYAL3, ICAM5, IKBKB, INPP5E, IRX6, ITGA10, JAG2, KANK3,
KAT2A, KIFC2, KYAT1, LCAT, LDLRAD2, LENG8, LIME1, LPAR2, LZTR1, MAMDC4, MAN2C1, MAPK11, MAPK12, MAPK15, MIGA2, MIIP, MROH1, MSANTD2, MSH5-SAPCD1, MST1P2, MT-ATP6, MT-CO2, MT-CO3, MT-CYB, MT-ND2,
MT-ND3, MT-ND4, MT-ND6, MTATP6P1, MTND1P23, MTND2P28, MTND5P10, MTRNR2L1, MTRNR2L6, NAPRT, NCKAP5L, NDOR1, NISCH, NOP10, NOP2, NPDC1, NPEPL1, NPIPB3, NR2C2AP, NSUN5P2, NUDT17, NUDT22, OTUD5, P2RY11, PABPC1L,
PAQR6, PAXX, PGGHG, PHF1, PHLDA3, PHPT1, PI4KAP1, PI4KAP2, PIDD1, PLA2G4B, PLXNA3, POFUT2, PON2, PPP2R3B, PPP6R2, PRKY, PRPH, PTDSS2, QTRT1, RAB24, RASGRP2, RBM6, RCCD1, RFNG, RHBDF1,
RNASEH2C, RP11-147I3.1, RP11-434D12.1, RP11-5A19.5, RP4-583P15.15, RPL17P22, RPL35, RPL39, RPL9P8, RRAD, RSRP1, S100A13, S100A14, SAMD11, SAP25, SDCBP2, SEC31B, SGSM3, SIRT6, SLC12A4, SLC23A3, SLC25A28, SLC26A10P, SLC39A13, SLC4A3,
SLC9A5, SMARCD3, SMG1P7, SMPD3, SNAPC4, SNX18P3, SPACA6, SPATA20, SPIRE2, SPOUT1, SRA1, STK11IP, SYCE1, SYT8, SYVN1, TAFAZZIN, TEKT4P2, TEPSIN, TESK1, TMEM259, TNFRSF10B, TNFRSF13C, TNFRSF25, TNK2, TOP3BP1,
TPRN, TRIM3, TRMT1, TSPAN4, TTLL3, TUBGCP6, TXLNA, TYK2, UAP1L1, UCKL1, ULK3, URM1, VARS2, VPS28, VWCE, WASH6P, WASHC1, WDR97, WHRN, YJEFN3, YJU2B, ZFTRAF1, ZFYVE27, ZGLP1, ZNF692
